# Rutin (trihydrate)_SNU-1

Organism: Homo sapiens
Source: Harmonizome dataset Tahoe Therapeutics Tahoe 100M Perturbation Atlas
Set type: drug perturbation
Association: gene-drug perturbation associations by differential expression of gene following drug perturbation
Measurement: gene expression by RNA-seq

Rutin (trihydrate) perturbation in SNU-1 cell line (Tahoe Therapeutics)

Increased expression (100):
ITGB1, ZNF292, KDM3A, DSCAM, ZEB1, ERO1A, CAMTA1, EZR, FLNB, PDGFC, TMSB4X, EEF1A1, NCKAP1, EML4, RTN4, NAMPT, CDC73, RBM39, QKI, UBR5, PDE4D, FAT1, ADAM10, SOX6, MSI2,
ZFAND3, ECT2, SPTAN1, TMEM65, TGFBR3, GSK3B, PICALM, KDM6A, PPP2R2A, TXNIP, YAP1, ZNF608, HELZ, GNPDA1, KMT2E, CCNL1, WAC, DYRK1A, HSPA8, UBE2D3, MKLN1, BIRC6, OGA, FNDC3B, PRELID2,
RPL3, PTBP2, CASC3, TBL1XR1, ZMYM2, HOOK2, ADAM9, PUM2, PUM1, GLS2, HNRNPU, BRWD1, CTNND1, SSBP2, XPO1, PPP1R15A, XRN2, CRY1, PYGB, NBAS, CTNNA1, TLK2, PGK1, ZNF644, UBQLN1,
SREBF2, NUP58, OGT, IGF1R, CNOT6L, SFPQ, ADAM17, ELF2, PTK2, PRPF38B, ZMIZ1, YTHDC1, HJURP, TFG, ANKRD11, HNRNPM, STAG2, RBM33, PER1, YEATS2, WDR43, SPAG9, SEC23A, CD55, TMEM39A

Decreased expression (100):
- GAPDH (glyceraldehyde-3-phosphate dehydrogenase)
- PTMA (prothymosin alpha)
- RPS6 (ribosomal protein S6)
- B3GALT1 (beta-1,3-galactosyltransferase 1)
- CPED1 (cadherin like and PC-esterase domain containing 1)
- HSP90B1 (heat shock protein 90 beta family member 1)
- ACTG1 (actin gamma 1)
- RBMS3 (RNA binding motif single stranded interacting protein 3)
- FOXP1 (forkhead box P1)
- TPT1 (tumor protein, translationally-controlled 1)
- ENOX1 (ecto-NOX disulfide-thiol exchanger 1)
- RPS8 (ribosomal protein S8)
- NBEA (neurobeachin)
- RPL35A (ribosomal protein L35a)
- PDE4B (phosphodiesterase 4B)
- PFN1 (profilin 1)
- HSPD1 (heat shock protein family D (Hsp60) member 1)
- RPLP1 (ribosomal protein lateral stalk subunit P1)
- FTL (ferritin light chain)
- RPLP0 (ribosomal protein lateral stalk subunit P0)
- PABPC1 (poly(A) binding protein cytoplasmic 1)
- S100A6 (S100 calcium binding protein A6)
- RPL31 (ribosomal protein L31)
- RPS19 (ribosomal protein S19)
- ZMYND8 (zinc finger MYND-type containing 8)
- RPS3 (ribosomal protein S3)
- CCND1 (cyclin D1)
- RPL26 (ribosomal protein L26)
- RPLP2 (ribosomal protein lateral stalk subunit P2)
- DPYD (dihydropyrimidine dehydrogenase)
- ARL4C (ARF like GTPase 4C)
- BPTF (bromodomain PHD finger transcription factor)
- RPL34 (ribosomal protein L34)
- POTEF (POTE ankyrin domain family member F)
- RPL9 (ribosomal protein L9)
- HSPB1 (heat shock protein family B (small) member 1)
- RPL8 (ribosomal protein L8)
- RPL11 (ribosomal protein L11)
- S100A4 (S100 calcium binding protein A4)
- TXNRD1 (thioredoxin reductase 1)
- RPL7A (ribosomal protein L7a)
- S100A9 (S100 calcium binding protein A9)
- TAF1D (TATA-box binding protein associated factor, RNA polymerase I subunit D)
- MT2A (metallothionein 2A)
- DUSP6 (dual specificity phosphatase 6)
- RPL37A (ribosomal protein L37a)
- RPL12 (ribosomal protein L12)
- RPL23 (ribosomal protein L23)
- LOC102724023 (glutamine amidotransferase class 1 domain containing 3B)
- PRDX2 (peroxiredoxin 2)
- NPAS2 (neuronal PAS domain protein 2)
- RPS25 (ribosomal protein S25)
- DSTN (destrin, actin depolymerizing factor)
- TTC3 (tetratricopeptide repeat domain 3)
- SERPINB1 (serpin family B member 1)
- CITED2 (Cbp/p300 interacting transactivator with ED-rich tail 2)
- GLI3 (GLI family zinc finger 3)
- RPL5 (ribosomal protein L5)
- SEMA3A (semaphorin 3A)
- MINDY2 (MINDY lysine 48 deubiquitinase 2)
- BMP10 (bone morphogenetic protein 10)
- CCNI (cyclin I)
- TPM4 (tropomyosin 4)
- RPS13 (ribosomal protein S13)
- SLC1A3 (solute carrier family 1 member 3)
- RPS27A (ribosomal protein S27a)
- KHDRBS1 (KH RNA binding domain containing, signal transduction associated 1)
- MTHFD1L (methylenetetrahydrofolate dehydrogenase (NADP+ dependent) 1 like)
- RACK1 (receptor for activated C kinase 1)
- RPL19 (ribosomal protein L19)
- VDAC1 (voltage dependent anion channel 1)
- RPL32 (ribosomal protein L32)
- DLG1 (discs large MAGUK scaffold protein 1)
- TNFRSF11B (TNF receptor superfamily member 11b)
- EIF2S2 (eukaryotic translation initiation factor 2 subunit beta)
- RPL36 (ribosomal protein L36)
- NUCKS1 (nuclear casein kinase and cyclin dependent kinase substrate 1)
- RPS16 (ribosomal protein S16)
- RPL27A (ribosomal protein L27a)
- RPS12 (ribosomal protein S12)
- ANKRD17 (ankyrin repeat domain 17)
- RPS29 (ribosomal protein S29)
- MTDH (metadherin)
- RPS5 (ribosomal protein S5)
- SMC3 (structural maintenance of chromosomes 3)
- RPL10A (ribosomal protein L10a)
- PDE7B (phosphodiesterase 7B)
- CYB5B (cytochrome b5 type B)
- EIF5B (eukaryotic translation initiation factor 5B)
- RPL13A (ribosomal protein L13a)
- HMGB1 (high mobility group box 1)
- HSPA5 (heat shock protein family A (Hsp70) member 5)
- RPS11 (ribosomal protein S11)
- TMSB10 (thymosin beta 10)
- CALR (calreticulin)
- ESF1 (ESF1 nucleolar pre-rRNA processing protein)
- GCLM (glutamate-cysteine ligase modifier subunit)
- TAS2R14 (taste 2 receptor member 14)
- NFE2L2 (NFE2 like bZIP transcription factor 2)
- S100A10 (S100 calcium binding protein A10)
